Gene list: GSE144443 5 V 6 NICOTINAMIDE MOUSE
Species: Mus musculus
Database: Enrichr library RummaGEO DrugPerturbations 2025
Study: GSE144443
Set type: genes differentially expressed after treatment with a drug or compound
Resource: https://rummageo.com/

Up-regulated or higher (267):
Abcb1b, Adam8, Adamts16, Adamts4, Ajuba, Akr1b1, Alox5ap, Alpk1, Ankrd1, Ap3m2, Aplp1, Arhgap27, Arhgap44, Armcx4, Arpc1b, Asap3, Atp10a, Atp11a, Atrnl1, Bag2, Bdnf, Btg3, C1qb, C1qc, C6,
C8a, C8b, Capg, Ccdc136, Ccdc149, Ccdc28b, Cd151, Cd244a, Cd24a, Cd48, Cd52, Cd72, Cd74, Cdc42se1, Cdh6, Cenpm, Cfap47, Cfap69, Cfh, Cftr, Chrm3, Clec11a, Clec5a, Clic1, Clu,
Col5a2, Comt, Coro1a, Cp, Cpne8, Csf1, Csf1r, Ctbp2, Ctnnal1, Ctps1, Ctss, Ctsw, Cx3cl1, Cxcl14, Cyb561, Cyba, Cybb, Cyfip2, Ddah2, Dnah1, Dnah5, Dram1, Dync2li1, E2f2, Ecscr,
Egflam, Egfr, Ehf, Eif4e3, Eml4, Emp3, Epcam, Ephb6, Erp29, Evi2a, Exoc3l4, Faap20, Fam163a, Fam25a, FCGR1A, Fgd3, Fgr, Folr2, Fosl2, Foxa3, Frzb, Fzd9, Fzr1, Gabrb3, Galnt10,
Gfus, Gja10, Glis3, Gmds, Gpr65, GZMH, H1f10, Hcar2, Hk2, HLA-DMA, HLA-DQA1, Hmgn2, Hpx, Icam1, Ier5, Ift122, Ift57, Igf2bp1, Ikzf1, Incenp, Inpp5d, Irf5, Irf8, Isyna1, Itk,
Itm2c, Kcnt2, Kifc3, Klc3, Klrg1, Krt18, Krt8, Lad1, Lamc2, Lancl1, Laptm5, Lcn2, Lgals3, Lgmn, Lipt2, Lmna, Lrg1, Lrp11, Lrrc75a, Lrrc9, Lrtm2, Ltk, Ly6e, Ly9, Manba,
Mapk13, Marchf9, Marveld3, Mex3a, Micu2, Msrb3, Mustn1, Myo1f, Ncf1, Nckap1l, Nedd9, Nhsl1, Nlgn2, Nostrin, Npdc1, Nphp1, Npl, Nr0b2, Ntrk2, Nucb2, Orai2, Osgin1, P2ry13, Pak1ip1, Pak3,
Paqr4, Parvg, Pdp1, Pfkp, Phtf1, Pik3cd, Pilra, Pkdcc, Pkhd1, Pla2g4a, Plac8, Plcg2, Pld4, Plk2, Plpp2, Ppm1m, Ppp2r2b, Pros1, Prtn3, Psma4, Psmb8, Psmb9, Pstpip1, Ptprc, Rab31,
Rab3il1, Rfwd3, Rgs19, Rnf208, Rpl12, Rplp0, Rps6kc1, Scamp5, Scara5, Scube3, Sestd1, Setd7, Sgce, Spp1, Shisa4, Slc10a2, Slc10a3, Slc13a5, Slc16a3, Slc41a2, Slc4a3, Slco3a1, Socs3, Sorbs2, Sort1,
Specc1, Spi1, Spint1, Spint2, Spsb4, Steap2, Steap4, Sting1, Stk10, Stxbp4, Tacstd2, Tes, Tgfbr1, Tgm2, Tifa, Tifab, Tle4, Tlr7, Tmbim1, Tmem123, Tmem176a, Tmem176b, Tmem229b, Tmem45a, Tmem86a,
Tnfaip8l2, Trem2, Tsen54, Ttc22, Ttc39a, Tuft1, Twf2, Tyrobp, Unc13b, Usb1, Usp39, Vsig10, Wdsub1, Wfdc2, Wnk2, Wnt7a, Zfp322a

Down-regulated or lower (324):
R3hdm2, Rnf10, Larp1, Slc25a34, Chad, Zfp36l2, Nrn1, Fnip2, Cerkl, Padi3, Vldlr, Brpf3, Pctp, Foxa1, Zbtb43, Rbm47, Etfrf1, Rnf214, Pitpnb, Erbb3, Srrm2, Bace1, Acaa1a, St3gal6, Slmap,
Tmem245, Pcnx1, Igf2r, Ralgapa2, Zfp652, Kif1b, Aldh5a1, Pcyt1a, Cluh, Creg1, Acsf2, Npc1, Thrb, Tns1, Prkaa2, Ecm1, Dop1b, Lrrc8c, Srcap, Ehhadh, Crat, Syce1, Foxo1, Slc60a1, Klhl3,
Dync1h1, Cnot6l, Entpd5, Nfic, Trarg1, Ahcyl1, Wasl, Psmd9, Rnf152, Fzd5, Josd1, Atxn2, Sall1, Card6, Prkca, Prss53, Tafa2, Hadha, Pank3, Tpbgl, Spop, Nhsl3, Arid5b, Mroh2a, Agpat3,
Pex19, Cdc14b, Rnf123, Paqr9, Acadm, Crebbp, Baiap2l1, Rptor, Usf3, Slc16a7, Hectd4, Phactr4, Ogdh, Acsl1, Deptor, Etfdh, Bcl9l, Gabpa, Fkbp5, Arhgef11, Foxp2, Jmy, Cables1, Agtr1a, Trim24,
Hlcs, Iqgap2, Akap1, Vwce, Chrne, Gigyf1, Vwa8, Ctif, Rad21, Hnrnpul2, Ubr2, Slc25a42, Hivep1, Smap2, Cobll1, Pank1, Esrrg, Sec31b, Frs2, Cmip, Lepr, Stau1, Wdtc1, Gpd2, Srrm1,
Igsf21, Wdfy3, Nrp2, Gfod2, Brd3, Vipr1, Mob3b, Ncor1, Rbm33, Trib3, Rab43, Abcc2, Zc3h6, Fzd4, Cpt2, ZNF292, Fam13a, Grpel2, Smoc1, Bbox1, Mtfr1, Tlr5, S1pr3, Nr1i3, Nceh1,
Hmgcs2, Phlpp1, Tnrc6b, Vnn1, Kank1, Rbp4, Pabpc1, Sos1, Slc23a2, Qtman, Lipg, Wwp1, Cpox, St3gal5, Kyat3, Hipk2, Snrk, Zfp36l1, Fign, Ppm1a, Dnmbp, Pdk1, Slc25a13, Tmem94, Dnah11,
Cyp26b1, Gypc, Pdk2, Eci1, D130043K22Rik, Lpin2, Tmc4, Vps13d, Taok3, Bmp10, Pex11a, Ube2h, Diaph1, Fth1, Nfe2l1, Mttp, Hnrnpd, Atrn, Rgs16, Ppp2r5a, Hsd17b11, Ptprt, Mfn2, Zfhx3, Bmp2,
Epas1, Hlf, Mcc, Aco2, Lrp2bp, Wipf2, Bcr, Ca3, Slc22a5, Tbcel, Cyp19a1, Elmod3, Pdp2, Nfia, Fhip2a, Tenm3, Adrb3, Zdhhc9, Spen, Arhgap29, Slc2a5, Ugp2, Fbxo31, Dcun1d1, Plpp3, Ago2,
Asb3, Acad11, Adck2, Zfp354b, Rnf24, Sertad2, Insr, Kmt2d, Wbp1l, Sec24a, Hadh, Ptgr3, Lrp6, Sash1, Rab30, Bcl2l13, Onecut2, Peli2, Oxsm, Cd300lg, Stard4, Rfk, Abcd3, Fitm2, Cyp39a1,
Tbx3, Hjurp, Hipk1, Acadl, Cpeb4, Ascl3, Helz, Mpzl2, Kcnb1, Sec22c, Pcsk6, Acsm3, Rgr, Eif4ebp2, Dennd5b, Ap3b2, Prkce, Nudt12, Foxk1, Ppara, Cdx4, Prox2, Ppp2r3a, Pnpla8, Efna5,
Atp7b, Hook3, Slc25a21, Kat6a, Arfgef2, Pcbp2, Furin, Lgals4, Tmem131l, Kpna3, Anpep, Klf9, Dlst, Hykk, Or51f1, Glrx, Elk4, Pdha1, Arid1a, Chdh, Ubp1, Ube4b, Med13l, Miga2, Slc13a2,
A1cf, Aqp4, Pak5, Phf1, Mapt, Hhip, Lrit1, Slc22a23, Taf15, Mme, Cnst, Slc35d1, Ece1, Spred2, Mtor, Fev, Gtf2i, Aldh9a1, Stambp, Retsat, Cyp17a1, Crybg2, Acss3
